Organism: Mus musculus
Source: Enrichr library RNA-Seq Disease Gene and Drug Signatures from GEO
Set type: genes differentially expressed between conditions of a GEO RNA-seq study
Resource: http://www.ncbi.nlm.nih.gov/geo/

Up-regulated or higher (497):
2510009E07Rik Bltp2 Creb5 Acadvl Acsl1 Actb Actg1 Adcy1 Ahcyl1 Aipl1 Ak4 Aldoa Aldoc Alkbh5 Alpl Ankrd33 Ankrd33b Ankzf1 Ano2 Anp32a Anp32e Ap2a2 Arf1 Arl6ip1 Atf4
Atp1a3 Atp2c1 Atp5f1a Atp5f1b Atp5f1c Atp5pb Atp5po Atp6v0b Atxn7l3b Bbs9 BC023829 BC034090 Bicdl1 Bin1 Bmpr1a Bnip3 Bnip3l Bsg Btf3 Btg1 Btg2 C2cd2l Cabp4 Calr Calu
Caprin1 Cbx3 Ccdc107 Ccdc126 Ccdc6 Ccng2 Cd81 Cdc42 Cecr2 Cerk Cfl1 Chchd2 Chd7 Chsy1 Chtop Ckb Clcn3 Cnbp Cnga1 Cngb1 Cnot7 Col9a1 Cope Cox4i1 Cox7a2l
Cpe Crx Crym Csde1 Csnk1a1 Csnk2a1 Cspg5 Cst3 Ctnnb1 Ctsd Nopchap1 D430019H16Rik Katnip Dbi Dct Ddb1 Ddit4 Ddx17 Ddx3y Ddx5 Dennd5a Desi1 Dhrs3 Dlg4 Dmd
Dnah9 Dnaja1 Dnajc5 Drd4 Dync1h1 Dynll1 Dyrk2 Ebpl Eef1a1 Eef2 Egln1 Ehd4 Eid1 Eif4a1 Eif4b Eif4g2 Eno1 Epb41 Epc1 Ero1a Fam114a2 Fam162a Fam171b Fau Fbxl5
Fkbp4 Fkbp8 Foxo3 Foxred2 Frmd4b Fth1 Ftl1 Gapdh Gas6 Glb1l2 Glo1 Uba52rt Gm15500 Mtrnr2l7 Gm21092 Gm28438 Gm29216 Gnaz Gnb3 Gngt1 Gngt2 Gpr162 Gpx4 Grhpr Grk1
H1f0 H1f2 H1f4 H2ac25 H3f3a H3f3b H3c6 H3c7 H4c3 H4c4 H4c8 Hbb-bs Higd1a H4c18 H2ac19 Hk1 Hmgb1 Hmgn1 Hmgn2 Hnrnpa0 Hnrnpa1 Hnrnpa2b1 Hnrnpab Hnrnpc Hnrnpf
Hnrnpk Hnrnpl Hnrnpu Hnrnpul1 Hp1bp3 Hprt1 Hsdl1 Hsp90aa1 Hsp90ab1 Hsp90b1 Hspa5 Icmt Impdh1 Inka2 Ip6k1 Jarid2 Jmjd6 Kcnab2 Kcne2 Kctd10 Kdm2a Kdm3a Kdm4b Kdm7a Kif21b
Klf9 Klhl24 Klhl9 Laptm4b Lpcat1 Lpgat1 Lrit1 Lrrc8b Macroh2a1 Madd Maged1 Mak Man2a2 Map1lc3b Map2 Map2k1 Mapk6 Marcks Marcksl1 Matr3 Meak7 Mettl9 Mfge8 Mgarp Mif
Mllt6 Morf4l1 Mrfap1 Msi1 mt-Atp6 mt-Co2 mt-Co3 mt-Nd1 Mxi1 Myl6 Myo10 Naca Narf Nbr1 Ncapd2 Ndfip1 Ndrg1 Ndrg3 Ndufb11 Ndufv3 Neurod1 Neurod4 Nlk Nnat Noct
Nono Npepps Npm1 Ca2 Nr2e3 Nrep Nrl Nsd1 Nudt4 Nxnl1 Oaz1 Opn1sw Ormdl3 Osbp2 Otx2 P4ha1 P4hb Paip2 Pcbp4 Pdc Pde4dip Pde6b Pde6g Pdk1 Pea15a
Pebp1 Pex5l Pfkl Pfkp Pfn2 Pgam1 Pgk1 Pgm2 Phc2 Gpi1 Pik3r1 Pitpnm1 Pkd1 Pkm Pla2g5 Plch2 Plekha2 Plekhb1 Pmm1 Pnrc1 Podxl2 Ppib Ppme1 Ppp1cb Ppp1cc
Ppp1r9a Ppp2r5c Ppp3cc Prdx2 Prelid1 Prom1 Prph2 Psip1 Psmd8 Ptges3 Ptma Ptms Ptn Ptp4a3 Ptprs Rack1 Raly Rax Rbbp4 Rbm39 Rbp3 Rcvrn Rd3 Rd3l Rdh10
Rdh12 Rdx Rgs9bp Ric8b Rims2 Rlbp1 Rlf Rnf145 Rnf2 Rom1 Rora Rp1 Rpl10a Rpl11 Rpl13 Rpl13a Rpl14 Rpl15 Rpl17 Rpl18 Rpl18a Rpl19 Rpl21 Rpl22 Rpl23a
Rpl24 Rpl26 Rpl27-ps3 Rpl29 Rpl3 Rpl32 Rpl34 Rpl37a Rpl38 Rpl4 Rpl41 Rpl6 Rpl7 Rpl7a Rpl8 Rpl9 Rplp0 Rplp1 Rplp2 Rps10 Rps11 Rps12-ps3 Rps13 Rps14 Rps15
Rps15a Rps16 Rps17 Rps18 Rps19 Rps2 Rps20 Rps21 Rps24 Rps25 Rps27 Rps27a Rps28 Rps29 Rps3 Rps3a1 Rps4x Rps5 Rps6 Rps7 Rps8 Rps9 Rpsa Rraga Rrp1b
Rs1 Rtbdn Sag Samd11 Samd7 Sat1 Sbk1 Scd2 Selenot Serf2 Sesn1 Set Sf3b1 Sh3bp1 Skp1 Slc16a1 Slc16a3 Slc17a7 Slc1a2 Slc1a3 Slc24a1 Slc25a4 Slc2a1 Slc30a9 Slc38a6
Slc4a7 Smarce1 Snrk Socs7 Sox4 Spag9 Srp54a Srp54b Srsf3 Srsf5 Srsf6 Ssr3 Ssu72 Stk25 Stmn1 Stx3 Sumo2 Sun1 Surf4 Sv2b Syp Tax1bp1 Tcf4 Tet3 Tfrc
Thra Thrb Tma7 Tmem59 Tmsb10 Tmsb4x Tmx1 Tnpo1 Tpd52 Tpi1 Tpt1 Trak2 Trib1 Tsc22d1 Ttc3 Ttr Ttyh1 Ttyh2 Tuba1a Tuba1b Tubb5 Tubb2b Tulp4 Txn2 Uba2
Ubb Ubtd1 Unc119 Ush2a Usp12 Uty Vdac1 Vegfa Vldlr Vma22 Vsx2 Wapl Xrcc6 Ybx1 Ywhae Ywhaz Zbtb18 Zdhhc16 Zkscan1 Zfp106 Zfp292 Zranb1

Down-regulated or lower (498):
4833420G17Rik, 6430548M08Rik, Btbd8, Aak1, Aars1, Abat, Abca4, Abca8a, AC149090, Acot7, Acsl4, Adam22, Adarb1, Adcy2, Add2, Add3, Adgrl1, Adora1, Agtpbp1, Akap11, Akap6, Alcam, Als2, Ank2, Ankrd12,
Anxa1, Anxa6, Ap2m1, Apba1, Apbb2, Apc, Aplp2, App, Aqp4, Arfgef1, Arhgap44, Arhgef17, Arhgef9, Armcx2, Arr3, Asrgl1, Atp1a1, Atp1b1, Atp2a2, Atp2b1, Atp2b2, Atp6ap2, Atp6v0a1, Atp6v1a, Atp6v1c1,
Atrnl1, Atrx, AW822252, Azin1, B3gnt5, Bfsp1, Bfsp2, Bptf, Cacng5, Cadm1, Cadps, Calb2, Calm1, Caln1, Camk2b, Camk2n1, Camk4, Camkv, Ca8, Cartpt, Casp7, Cav1, Cbx6, Cd24a, Cdc42bpa,
Cdk14, Cdkn1c, Cds1, Cds2, Celf1, Celf4, Cend1, Cers4, Chd3, Chga, Chgb, Chrna6, Chst2, Ckmt1, Clasp2, Cltc, Clu, Cnr1, Cntn1, Cntn4, Col18a1, Col4a1, Col4a2, Col4a4, Col4a5,
Cplx1, Cplx2, Crim1, Cryaa, Cryab, Cryba1, Cryba2, Cryba4, Crybb1, Crybb2, Crybb3, Cryga, Crygb, Crygc, Crygd, Cryge, Crygf, Crygn, Crygs, Ctnna2, Cul3, Cux2, Cx3cl1, Cxcl14, D5Ertd579e,
Dcaf7, Dgke, Diras2, Dkk3, Dlg2, Dlgap1, Dnajc27, Dnajc6, Dner, Dpf3, Dpp10, Dpysl3, Dscam, Dusp3, Dync1i1, Zfp593os, E130308A19Rik, Edil3, Eef1a2, Ehd3, Eif2s3x, Eif5b, Elavl4, Elmod1, Elovl6,
Emb, Eml2, Eno2, Epb41l1, Epb41l3, Eps8, Erdr1x, Esrrb, Extl2, Fabp5, Faim2, Fam3c, Fdft1, Fgf12, Fgfr3, Fnip2, Frmpd1, Frrs1l, Fstl1, Gabarapl1, Gabbr2, Gabra1, Gabra2, Gabrb3, Gabrg2,
Gad1, Galnt4, Galntl6, Gdap1, Gdi1, Gja3, Gja8, Gldc, Glra3, Glrb, Gls, Glul, GM10800, Gm12895, Gm12896, Gm14308, Gm14667, GM15662, GM17374, Gm19085, GM21967, Gm28437, Gm42715, Frmpd2, Tmem267,
Gnat1, Gnb1, Gnl3l, Golm2, Got2, Gpm6a, Gpr153, Gpr158, Gprasp1, Gprasp2, Gpsm2, Gria2, Gria4, Grifin, Gsn, Guca1b, Gucy1a1, Gucy1b1, Gucy2f, Heatr5a, Hecw1, Herc3, Hif1a, Hmgcs1, Hook3,
Hpcal4, Hr, Hspa12a, Hspa4, Hspa4l, Hycc2, Igfbp7, Igsf3, Impact, Impg2, Inpp5f, Insig1, Ipo5, Iqsec3, Itm2c, Ivns1abp, Kcnc1, Kcnd2, Kcng4, Kcnh2, Kcnj14, Kcnv2, Kdm6a, Kidins220, Kif1a,
Kif1b, Kif5a, Kif5b, Kif5c, Kifc3, Kirrel1, Klc1, Klhdc8a, Klhl18, Klhl23, Kras, Large1, Larp4, Lgalsl, Lhfpl2, Lifr, Lim2, Lin7a, Lix1, Aatk, Lrp4, Lrtm1, Lsamp, Lyar, Lynx1,
Magee1, Map1a, Map1b, Map4, Map7d2, Mapk10, Mbnl1, Mbnl2, Mdh1, Me1, Mfsd6, Mgll, Mid1, Mip, Mknk1, Mpdz, Mpp4, Msi2, mt-Co1, mt-Nd4, Mylk, Myo6, Myt1l, Nalcn, Nap1l2,
Nap1l5, Ncam1, Ncam2, Ncdn, Ndrg4, Nebl, Necab1, Nedd4, Nefh, Nefl, Nefm, Negr1, Nid1, Nin, Nmnat2, Npnt, Nrcam, Nrip3, Nrn1, Nsf, Nsg2, Ntm, Nupr1, Obox3, Ogfrl1,
Ogn, Optc, Osbpl1a, Osbpl8, Otud7b, Oxct1, Pacsin1, Pafah1b1, Pcdh10, Pcdh11x, Pcdh7, Pcp4, Pcp4l1, Pcsk2, Pde6a, Peg3, Pfkfb2, Pgm2l1, Pitpnc1, Pja2, Pla2r1, Plaat3, Plcb4, Plch1, Plcxd2,
Plekhg3, Plpp2, Plppr4, Plppr5, Plxna2, Ppm1e, Ppp1r16b, Prkacb, Prkar1b, Prkca, Prkcb, Prnp, Prob1, Prune2, Psd2, Psd3, Ptprn2, Purb, Pygb, Pygm, Rab11fip4, Rab3c, Rab6b, Rabgap1l, Rap1gap2,
Rbfox1, Rgs4, Rgs6, Rho, Rimkla, Rims1, Rims4, Rit2, Rock2, Rorb, RP23-402O17, Rph3a, Rtn3, Rtn4, Samd8, Scamp5, Scg2, Scg3, Scn1a, Scn2a, Scn2b, Scoc, Scrn1, Sdc3, Sdc4,
Sec14l1, Sema3a, Sema7a, Serbp1, Serinc1, Serpini1, Sfrp1, Shroom2, Shroom3, Sirpa, Slc12a5, Slc17a6, Slc20a1, Slc22a17, Slc24a2, Slc24a3, Slc44a1, Slc4a10, Slc4a3, Slc6a1, Slc6a6, Slc7a2, Snap25, Snap91, Snca,
Snrpn, Sntb2, Socs5, Sort1, Sparcl1, Sphkap, Spock2, Spock3, Sptan1, Sptbn1, Sptbn2, Srpk1, Stxbp1, Sult4a1, Sv2a, Syn2, Synm, Synpr, Syt1, Syt13, Syt4, Syt7, Tbc1d30, Tbc1d8, Tcaf1,
Tcf20, Tdrd7, Tef, Thy1, Tkt, Tln2, Tmbim1, Tmem130, Tmem229b, Tmem65, Tmod2, Tmx4, Top2b, Tppp, Trarg1, Trim37, Trpm1, Tsku, Tspyl4, Ttc39b, Ttll7, Tubb2a, Uba1, Ubash3b, Ubc,
Uchl1, Uhmk1, Unc13b, Unc5c, Unc80, Usp9x, Utrn, Vat1l, Vcam1, Vim, Vit, Vps37a, Vsnl1, Wdr1, Wdr17, Wdr6, Wnt7b, Ybx3, Ypel2, Ywhah, Zdhhc5, Zmat4, Zwint

Set: Roxadust Retina GSE74170
Study: GSE74170
